apramycin-4959
Homo sapiens, Harmonizome dataset CMAP Signatures of Differentially Expressed Genes for Small Molecules

Set type: small molecule perturbation
Association: gene-small molecule associations by differential expression of gene following small molecule perturbation
Measurement: gene expression by microarray

Increased expression (98):
VHL, STON1, EMP3, PGGHG, ATAT1, MYL4, KRT85, SHOX2, UPK2, WSB1, URB1, RAC2, RHBDL1, VIPR1, PRKACG, NOP16, BEX1, HMOX1, AK1, ABCC2, NTRK2, NR2F1, KCNH2, STEAP4, ADARB1,
ORAI2, PPP1R14D, KCNAB1, TBKBP1, CHML, CD82, IDS, SLC7A8, GLP1R, FMO5, INPP5B, DUSP9, MCOLN1, IL1RAPL2, RUNX1, SLC1A4, DAAM2, CCL21, CLCN7, TBC1D2, PLEKHO2, APBA2, BTRC, NOS1AP, JAK3,
ASPH, RBM5, ARHGEF28, BGLAP, KCNN1, MS4A1, PCSK6, H4C5, TMEFF1, BLTP3B, CAMK4, DGCR2, NEUROD1, CABIN1, PKD1L1-AS1, COL10A1, ZNF446, HOXB5, H4C4, CHRNB2, FYB1, ZNF484, PTX3, MYL11, PRF1,
LMF2, NFKBIB, NR4A1, MEG3, EFR3B, LILRB3, CEBPD, ISL1, ACTC1, TNK2, CNTN1, SNTA1, RAD23B, ANP32A-IT1, GBP1, IDUA, SRSF7, HGD, IL6ST, RASSF2, PLCB1, FLJ11292, FRMPD1

Decreased expression (98):
SETD1A, NPY1R, RPUSD2, BRPF1, METTL16, CCDC186, FBXL6, RPGRIP1L, LMNB1, IPO8, H1-4, ZNF329, IDI2-AS1, QPCT, PLCXD1, CORT, IRAK4, JMJD4, PLA2G3, KMT5A, LIN7B, PRELID3A, ITGA10, MRNIP, ZNF219,
SLC4A8, BCAS1, BAHCC1, SYCP2, SLC8B1, PODXL, HOXC10, MAP3K20, VCPIP1, ZNF639, ZCWPW1, POLR1HASP, RUNDC3B, MINDY1, EFNA3, VAV1, ZNF250, ISG15, MICALL2, BAK1, ZNF669, ENO2, CERK, WFDC2, MAMLD1,
FAM86C1P, RASSF1, PTPN9, SUSD4, H2BC17, UNC119, PLCD1, STRN, PDE6B, RNASEL, NAGPA, FLRT3, IFI27, FBXL15, COMMD9, ATXN2, LRP5L, ZNF813, RPGR, CCT6B, IFI6, IFITM1, ZMAT5, MUM1, CYP26A1,
LOC730101, TUBA3C, GSTM2, TAF15, ZBTB48, DTX4, TLE5, B4GALNT1, SLC47A1, ULBP2, DNAJC24, CBX8, SLC41A3, S100A4, CYP17A1, MYL5, ASH1L, UPK3B, STX1A, ZFP69B, ABHD17B, HSD17B1, NUAK1
